# benzamil-2200

Organism: Homo sapiens
Source: Harmonizome dataset CMAP Signatures of Differentially Expressed Genes for Small Molecules
Set type: small molecule perturbation
Association: gene-small molecule associations by differential expression of gene following small molecule perturbation
Measurement: gene expression by microarray

Increased expression (98):
TTC38 CYP2A6 PAIP2B TNXB BORCS6 TJAP1 BTN3A1 UPF3A TXNRD2 SNX24 PYGB FAM120C NEBL COL7A1 GPR153 HOXA1 FOXO1 MXD4 APBB2 REC8 CDK19 COQ8B IGLJ3 GPM6B P2RY6
CDC42BPA THY1 GRIP2 TMEM140 CACNA2D1 DTX2 TCN1 DCT LRRN3 GTPBP1 RPL23AP32 ATP10B CYP2A7 TRIM62 DHRS7 GART DRC9 ZNF225 SEMA3C CDK10 GLRA1 ENTPD5 DLG5 FZR1 HHIPL2
SORBS3 ELSPBP1 ZMYND11 ZER1 PLSCR3 ZC3H13 CBX8 SIGLEC7 CYLD CTSZ CLTB FGF12 EDNRA EMP1 B9D1 ESS2 FXYD2 PRPF18 SLAMF7 N4BP2L2-IT2 SCRG1 THSD7A SIGLEC8 LAMP1 GAS2
PTPRM ZNF609 BMP1 SELPLG MINK1 LOXL3 MMP24 TCF4 SLC15A1 MECOM GRM2 NXN PKNOX1 LOC730101 MMP26 ST7L IGFBP4 CCL22 BIRC3 MIOS SV2B OTUB2 TULP3

Decreased expression (100):
- ACADS (acyl-CoA dehydrogenase short chain)
- AEN (apoptosis enhancing nuclease)
- AGPAT3 (1-acylglycerol-3-phosphate O-acyltransferase 3)
- APBB3 (amyloid beta precursor protein binding family B member 3)
- BAP1 (BRCA1 associated deubiquitinase 1)
- BBC3 (BCL2 binding component 3)
- C5AR1 (complement C5a receptor 1)
- CAND2 (cullin associated and neddylation dissociated 2 (putative))
- CCDC71 (coiled-coil domain containing 71)
- CCL4 (C-C motif chemokine ligand 4)
- CD300C (CD300c molecule)
- CDH10 (cadherin 10)
- CENPB (centromere protein B)
- CEP131 (centrosomal protein 131)
- CHML (CHM like Rab escort protein)
- CHMP6 (charged multivesicular body protein 6)
- CHST10 (carbohydrate sulfotransferase 10)
- CHST7 (carbohydrate sulfotransferase 7)
- CIDEC (cell death inducing DFFA like effector c)
- CNR2 (cannabinoid receptor 2)
- CPTP (ceramide-1-phosphate transfer protein)
- CRIP1 (cysteine rich protein 1)
- CTRL (chymotrypsin like)
- CYP2W1 (cytochrome P450 family 2 subfamily W member 1)
- DDN (dendrin)
- DENND2D (DENN domain containing 2D)
- DNM3 (dynamin 3)
- EDAR (ectodysplasin A receptor)
- EHMT1 (euchromatic histone lysine methyltransferase 1)
- FGL1 (fibrinogen like 1)
- FHIT (fragile histidine triad diadenosine triphosphatase)
- FRMD1 (FERM domain containing 1)
- GDPD3 (glycerophosphodiester phosphodiesterase domain containing 3)
- GID4 (GID complex subunit 4 homolog)
- GIT1 (GIT ArfGAP 1)
- GJA1 (gap junction protein alpha 1)
- GPR21 (G protein-coupled receptor 21)
- GPRASP1 (G protein-coupled receptor associated sorting protein 1)
- H2BC4 (H2B clustered histone 4)
- HAAO (3-hydroxyanthranilate 3,4-dioxygenase)
- IFI6 (interferon alpha inducible protein 6)
- IFIT2 (interferon induced protein with tetratricopeptide repeats 2)
- IFIT3 (interferon induced protein with tetratricopeptide repeats 3)
- INA (internexin neuronal intermediate filament protein alpha)
- IQCC (IQ motif containing C)
- JMJD4 (jumonji domain containing 4)
- LIMS2 (LIM zinc finger domain containing 2)
- LOC100287590
- LOC390998
- MAFB (MAF bZIP transcription factor B)
- MAGEF1 (MAGE family member F1)
- MAK (male germ cell associated kinase)
- MAP6D1 (MAP6 domain containing 1)
- METTL2B (methyltransferase 2B, tRNA N3-cytidine)
- NRBP1 (nuclear receptor binding protein 1)
- OMG (oligodendrocyte myelin glycoprotein)
- OXTR (oxytocin receptor)
- PARG (poly(ADP-ribose) glycohydrolase)
- PDE6H (phosphodiesterase 6H)
- PECR (peroxisomal trans-2-enoyl-CoA reductase)
- PER3 (period circadian regulator 3)
- PIR (pirin)
- PKIG (cAMP-dependent protein kinase inhibitor gamma)
- PLA2G7 (phospholipase A2 group VII)
- PORCN (porcupine O-acyltransferase)
- PPP1R13B (protein phosphatase 1 regulatory subunit 13B)
- PRKAB2 (protein kinase AMP-activated non-catalytic subunit beta 2)
- RAP1GAP2 (RAP1 GTPase activating protein 2)
- RETN (resistin)
- RFXAP (regulatory factor X associated protein)
- RHOB (ras homolog family member B)
- RHOH (ras homolog family member H)
- RNASE3 (ribonuclease A family member 3)
- RPL13P5 (ribosomal protein L13 pseudogene 5)
- RRAGB (Ras related GTP binding B)
- SIK1 (salt inducible kinase 1)
- SLC22A14 (solute carrier family 22 member 14)
- SLCO1C1 (solute carrier organic anion transporter family member 1C1)
- SOX12 (SRY-box transcription factor 12)
- SPR (sepiapterin reductase)
- STARD5 (StAR related lipid transfer domain containing 5)
- STEAP1 (STEAP family member 1)
- STEAP3 (STEAP3 metalloreductase)
- STX11 (syntaxin 11)
- TGM5 (transglutaminase 5)
- TPM3 (tropomyosin 3)
- TRAF1 (TNF receptor associated factor 1)
- TRIM25 (tripartite motif containing 25)
- TSPAN32 (tetraspanin 32)
- TUBA4B (tubulin alpha 4b)
- TXLNG (taxilin gamma)
- VNN1 (vanin 1)
- VSIG10 (V-set and immunoglobulin domain containing 10)
- WNT16 (Wnt family member 16)
- XDH (xanthine dehydrogenase)
- ZNF134 (zinc finger protein 134)
- ZNF34 (zinc finger protein 34)
- ZNF606 (zinc finger protein 606)
- ZNF667 (zinc finger protein 667)
- ZNF76 (zinc finger protein 76)
